# MXD3

Organism: Homo sapiens
Source: CM4AI KOLF21J CRISPRi Gene Perturbation Atlas, Harmonizome

Up-regulated genes (242):
AASDHPPT, ABCA4, ACADM, ACBD5, ACTN1, ADAMTSL1, ADH1A, AFM, AGR2, AGTR1, AKR7A3, ALOX12B, AMIGO3, ANGPTL4, ANKRD2, ANXA10, APH1A, APOBEC1, AQP6, ARRB1, ASGR2, ATF1, ATOH7, B3GALNT2, B3GNT8,
BECN1, BEND7, BIRC7, BMP1, BSND, C11orf87, C1orf162, C2orf78, C3orf62, C7orf57, CACNA1S, CAMK2D, CCDC187, CCER2, CCN5, CD27, CD3E, CDHR4, CDKN2A, CDNF, CEBPA, CEP68, CERCAM, CIB3, CIMAP1B,
CIMIP2B, CLDN5, CLEC2L, CNR2, COMMD5, CRADD, CROCC2, CRTAM, CRYGA, CYP2D6, DAO, DCAF8L2, DEPP1, DMTN, DYNLRB2, EPHA5, EVPLL, FABP1, FABP7, FGF23, FGF9, FIBIN, FMOD, FOXA2, FSCN1,
FSHR, G6PC1, GAB3, GALNT6, GALR3, GDF10, GGTA1, GHRH, GJB1, GOLGA8M, GPHRA, GPR33, GRAPL, GSDMC, GTF2I, GTPBP3, GUCY1A1, H2AP, H2BW1, H4C12, HAUS6, HBB, HCRTR1, HDHD2, HHEX,
HRG, HSD11B1, HSPB6, ICAM2, IGSF8, IL21R, IL22RA1, IL23R, IL40, IL5, INSYN1, ISL1, ITIH6, KAT7, KCNA2, KCNQ5, KL, KLHL1, KLHL22, KMO, LAMB4, LGALS14, LILRA5, LMNTD2, LOC124906892,
LORICRIN, LOXL4, LRIG3, LRRC15, LTB4R, MAGIX, MARCHF8, MILR1, MLPH, MOG, MS4A4E, NAGK, NCAPH, NCCRP1, NIBAN3, NKX2-6, NKX6-1, NPTX2, NPY, NYX, OIT3, ONECUT3, OOSP4A, OR10AG1, OR1F1,
OR2A5, OR2AG1, OR2AJ1, OR2I1, OR51B5, OVOL1, OXT, P2RX3, P2RY6, PABPC1L2B, PACSIN3, PALMD, PARM1, PCOLCE, PF4V1, PICALM, PICK1, PIH1D1, PISD, PLEKHA7, PLEKHG7, POTEE, PRKCH, PRR22, PRR4,
PSG9, PWWP4, RASAL3, RBMS1, REPS1, RETN, RHCG, RNF113B, RNF169, RNF17, RNF224, RSPO1, SAA1, SAT1, SELE, SERPINA10, SKOR1, SLC10A7, SLC14A1, SLC17A3, SLC28A3, SLC39A12, SLC6A12, SMIM9, SOX30,
SP6, SPATA31C2, SPDYC, SPMIP1, SPNS3, SPRTN, SST, ST6GALNAC1, STARD6, STEAP4, TARM1, TBX22, TDRD9, TEX12, TEX53, THEM5, TLR1, TLR2, TLR8, TMEM191B, TMEM88, TMPRSS3, TNFSF13, TRIM74, TRIM77,
TRPM2, TRPM7, TRPV5, TRUB1, UCMA, ULBP1, VPS28, VSIG2, VWA3B, WASF1, WDR89, WNT11, YIPF3, ZNF20, ZNF467, ZNF662, ZNF726
